SLC16A13
Homo sapiens, CM4AI KOLF21J CRISPRi Gene Perturbation Atlas, Harmonizome

Up-regulated genes (247):
GABRG1 PCDHB13 WFDC11 FMN2 DHH VHL IGSF22 OPRM1 IL1A C1orf53 ICA1 ITIH6 ZNF98 TEX54 SLC71A2 ANKRD1 FOXO6 SELP TBX20 PLAAT2 HCST CYP2D6 TDP1 CLEC7A EGFLAM
SPEM1 SMYD1 ERICH6B BANF1 SFTPD COCH A1CF REEP1 UBTD2 C17orf78 BORCS6 P2RX1 HORMAD1 PAQR5 MMP28 C17orf100 CHRDL2 CCDC92 CBLC ANKRD30A SLC35G5 F2 UBASH3B RHCG GJD4
ATP5PB CDKN2B LRRC56 PKD2L1 BTN1A1 NLRP14 ZNF527 CDH22 RIC3 DDN CYS1 SCNN1B PIRT IHO1 DLK2 PTPRC INHBB H3-7 SPAG6 LTBP2 CPO OR2B6 SPDYE4 GBA3 CD48
LMNTD1 BAX NTRK1 CCDC9B NMBR C20orf202 CA6 NPY2R KLK5 P2RY8 POTEF ERCC6L2 NOL4 MROH5 MYLK4 GPSM3 RASSF5 ISLR2 GMNC AHSG SMIM35 VSIG10 ASB16 GCNT3 LAYN
TROAP TLDC2 ABHD15 ASB7 TINCR COL15A1 PRDM4 GIP RPL34 TFR2 OC90 ZNHIT3 PLA2G15 LOC124901449 USP19 SLC17A3 PXT1 MAGED1 ZNF619 ALDH3A2 PLEKHD1 EPHA3 TGM6 GMFB SH3RF3
LDLRAD3 FABP5 SIRT1 PEAK3 EXOC5 GPR22 CIMIP5 JMJD8 TMEM132E SLC43A2 PLA2G5 TBC1D21 LANCL2 SPACDR CMBL OTUD6A IL40 OR14A2 NUTM2A SIGLEC15 RTN2 KCNAB3 STRBP OR4M2 SACK1H
TRIM7 ZNF224 ACE2 IL36R XKR7 ZWILCH ZNF620 VPREB3 OPRL1 ABRA CFAP298 CRYGA ATP6V0A1 AFF4 BARX1 DRC1 HAT1 MYL2 ZC3H11A FZD9 TREX2 CDKN2A GTF2A1 ABCC11 CHGB
LRRC23 PCDHAC2 DRAXIN ETV2 LY6S ITM2B ADGRD1 SPMAP2L FXYD3 TEX29 PRRT1B RERGL BCL2L15 C13orf46 CCDC163 GLIPR1L1 GPR21 PTGER4 ANKRD30B SCNN1G RTN4RL1 OOSP3 ESAM TSPAN19 CD8B2
CD300LF CD177 NAGS TSHZ1 LHX1 CYP2F1 NPAS4 F5 MTPN EPPIN NMUR1 CWC22 ANXA13 CHRM4 DPYSL4 ANKRD53 KCND2 CCDC27 IDNK VEGFD PTPRB TOLLIP ZBED6 CLDN34 CD274
PAGE4 NXPH4 TXNDC12 MUC16 FBXO47 OCSTAMP XCR1 LOXHD1 FAM120AOS GABRR1 SMIM22 CACNA2D4 ACTN2 IRX1 CLDN22 RAB27B EIF2AK3 KIF4B GPD1 TMEM225B TSGA13 TNNT1
